CPC005 VCAP 6H-etoposide-10.0
Homo sapiens, Enrichr library LINCS L1000 Chem Pert

Set type: genes differentially expressed after treatment with a drug or compound
Resource: https://clue.io/

Up-regulated or higher (22):
ABCA5, AGL, AKT1, APOC4, APOD, ARID5B, ASGR2, CERS4, CMAS, CNPPD1, EPHA3, FLT1, GNG13, ITM2B, KIF18B, LHCGR, NOP14-AS1, NR3C1, PYY, SYK, XBP1, ZNF768

Down-regulated or lower (57):
ALDH9A1, ALDOA, ANKRD36BP2, APAF1, APEH, ASB1, ATP5MJ, AVEN, BAD, BTN3A1, BUB1, CASP6, CD84, CD86, CDKL5, CENPA, CEP104, CHIC2, CLEC1B, CNIH1, COA1, COL4A6, COL5A1, DAXX, DTNA,
EGFR, ELMO1, FGF18, GNAI3, GPATCH3, GPR25, GRK3, GTF2A1, GUCA2B, HAVCR1, IL21R, ITGB5, L1CAM, MACF1, MYL9, NUDT21, OXCT1, PLSCR2, PSME2, SLC29A1, TALDO1, TANC2, TIMM17B, TM4SF1, VIPAS39,
ZC2HC1C, ZNF783, ZNF787, ZNF79, ZNHIT2, ZNHIT3, ZNHIT6
